adenosine phosphate-3237
Homo sapiens, Harmonizome dataset CMAP Signatures of Differentially Expressed Genes for Small Molecules

Set type: small molecule perturbation
Association: gene-small molecule associations by differential expression of gene following small molecule perturbation
Measurement: gene expression by microarray

Increased expression (98):
GNG3, LIF, DNPH1, SLC2A5, KIT, DFFB, ZNF646, PSG9, TRAFD1, EFNB3, KLK8, AFF2, SETD1B, ADAM20, CD244, PDE9A, ENTREP1, DDX3X, RPL23AP32, MAPK7, ACAN, CRISP2, ZMIZ2, U2AF2, MUC5B,
EPHB2, SIRT5, SRD5A2, RASAL2, THTPA, IDS, SNPH, FBXW4P1, XRCC4, RIMBP2, FXR2, ETNK2, MTCP1, TCF20, TICAM1, ADTRP, SDHB, KHSRP, PCNX1, GRM4, MMP25, WDFY3, ZFTRAF1, TMEM242, RIMS2,
BAG4, CHST4, RBMS2, MRPL41, MAST3, FHOD1, TM4SF1, PSG4, PHOX2A, E2F1, NFKBIL1, PLK3, POLR2A, ATP8B2, ATG3, APC, IFIT5, KCTD17, PPP2R3A, GRINA, SIPA1L3, URB1, RAB33A, SULT4A1, HES2,
EDNRA, SAFB, ABCB9, HOXB6, CYBB, ENTPD1, LRRFIP1, RBFOX1, RSU1, CRYBG3, NT5DC3, THAP3, SP1, PALM, BCL2, CCDC57, GRAMD1C, SPRR2B, MT1E, SLC12A3, THPO, CTNNA2, KCNN1

Decreased expression (100):
OR7A10 ZKSCAN3 KCNA6 ZNF446 ONECUT2 METTL16 UPK2 H1-3 BAGE MSI1 SPRYD7 ROM1 TTLL1 ZNF675 DPYS AQP7 EXOC5 CD83 ZNF350 BTF3P11 HERC6 TTC33 C1QTNF3 ARRB1 GNA13
H4C1 IDI2-AS1 SAYSD1 TAF4B CCDC198 PDK1 WNT10B TDRD1 CENPO CA5BP1 MTA2 PLTP C11orf16 TFDP3 INO80D CES1 H1-5 LAX1 SCD5 SMU1 R3HCC1L ADAM15 H2AC13 EMID1 PARD6B
ERCC4 H1-2 MICAL3 KMT5A H2AC14 SCYL2 H2BC14 TRIM25 MTSS2 DAGLA MTNAP1 NLGN1 MDM4 FKBP5 PIK3R5 REM1 H2AC17 C10orf95 TRIM66 ABHD17B TNFSF9 SLC25A40 MAP3K2 POMT2 H1-4
CSF1R FOXN2 LMO2 TMEM212 GTF2I HOXC5 DOK2 H2BC11 KANSL1L DEAF1 TM6SF1 CFAP69 CD3D PDE12 MUC3A RIN2 RCN1 CYP4F11 ZNF34 HDAC11 GEMIN8 VEGFB FRS2 CYP17A1 DMTN
